Gene list: SOWAHC
Species: Homo sapiens
Database: Harmonizome dataset CM4AI KOLF21J CRISPRi Gene Perturbation Atlas
Description: sosondowah ankyrin repeat domain family member C.  (NCBI Entrez Gene Database, 65124)
Set type: gene perturbation
Association: gene-gene perturbation associations by differential expression of gene A following perturbation of gene B
Measurement: gene expression by RNA-seq

Increased expression (224):
FGF21, FOXA1, TMEM245, RASSF10, LRRC14B, SH2D6, MUC5B, FOLR2, FNDC7, SSTR5, NDST4, FGL2, FBXL8, HPCAL4, KNG1, SDR9C7, OR52A5, CD1C, EPS8L3, TEX13B, MAGEA4, FLI1, SPINT3, KLLN, THEMIS,
SLC22A7, SOST, CD3E, OR6B1, CD226, GALNT5, CHRDL2, ZAP70, TAS2R13, LYNX1, MS4A14, CPB1, SPDYE11, DLL4, GNG13, SPINK14, MISP, TREML1, OR51I2, SPMIP1, RHCE, OR6F1, RSPH4A, MYEOV, DOK2,
SPATA25, CLEC6A, SOAT2, ACE2, GPR35, FAM237B, LY6S, TEX53, SPDYE8, RBM33-DT, PRRT1B, LOC124903233, PLPP4, PLAAT2, PMIS2, BARX2, CCR3, DSG1, ITK, DMP1, LRTM3, RAET1E, P2RY6, PDILT, ELF5,
RHOXF2B, ZSWIM2, MAL, PIWIL1, KCNT1, C1QTNF8, KLRF1, GZMM, SCRT2, SCRT1, SIM2, OR2AT4, MYBPHL, LRRC43, AQP7, CRYBB3, CTAGE4, TBC1D10C, GOLGA6A, HMGCS2, SLC52A1, SLC11A1, S100A14, CERKL, ANKRD62,
HS3ST6, NGB, TIGIT, MAB21L1, NPPA, SEMG1, CNTF, APOC4, POU2AF1, PTPN20, PSG8, DCN, TSPAN19, FKBP1C, FCER1G, LY6G6C, FOXS1, KLK4, TTC16, CCDC27, RSPH10B, ENTPD8, FAM228A, DNTT, TEKT2,
GRIN3B, ZCCHC12, PRSS55, SOX30, ROM1, VTCN1, GLT6D1, TRPM5, CD80, BIN2, C5AR2, PSMA8, ADRA1B, SLX1B, ZPLD1, IL37, ADGRF1, SLFN12L, CARNS1, FAM25G, LMO1, PRICKLE3, PNRC1, KAT14, BSDC1,
VMA12, PSMD6, LRRC1, C13orf42, ZNF589, CTPS1, UBL4A, TPR, FOXJ1, LRRC17, PCDHGA6, CDKN2AIP, CLDN12, HNRNPA1L3, P2RY13, CCR6, SP2, RIMBP2, CHST6, MEIS1, ZNF853, FBXO6, ULK3, BAIAP2L1, TGFA,
SLC4A10, GRM8, DROSHA, MRPL42, RAB3IP, ONECUT2, JOSD1, TRANK1, RTKN, PBLD, SELENOI, CFAP126, RAD51AP2, ITGA11, CD8B, CNTFR, LHX1, CYP26A1, RAB7B, RIPPLY2, ADAMTSL2, SIRPA, GSTO2, SPDYE2, DGKG,
SULT2B1, PHGDH, CLK3, CHCHD1, CTDSP1, NXN, ALKBH6, ARMH4, SNX12, BICRAL, TMEM144, CEBPD, HDHD5, NR1H2, ARHGAP29, RPL37, TCTN2, FOXRED1, FSTL4, FAM50A, NPIPB4, TRPM7, ICE1, ORC1

Decreased expression (103):
SLC66A1, MAMLD1, ZSWIM6, NBPF15, ZSCAN16, SVEP1, APOA1, SUSD2, CPB2, PLA2G10, PIK3C3, PATL2, IL11RA, C9orf153, SEPTIN10, CCDC154, STRC, TRIM15, VMO1, ABHD1, SLC22A25, GALR3, IRF5, SMCO3, DBH,
CCL27, ATP13A4, CCDC92, AGT, HAPLN2, C2CD4B, DPRX, LY6L, GNGT2, RHOXF2, SERINC4, LRRC28, EIF4E, ETV7, NYAP1, YPEL2, ADM5, PAFAH1B1, MYADM, NDUFB3, COLGALT1, MMP28, ABCD1, ID1, SEZ6L,
PCSK4, TTC21A, TBL3, GAB1, NBDY, CCDC7, VGLL3, RRP12, WIF1, EIF2S1, CYFIP2, ZNF81, PDCD1LG2, ZSCAN22, ATL3, ABITRAM, UBE2C, KCTD11, ADAMTS9, OR4D1, CLIC2, GBX2, ASMT, TMEM186, EBLN2,
ERMAP, MYBL2, ESYT1, GPATCH2L, EIF3M, PROX1, A1CF, TECTA, TEX46, CTSD, CEP19, CA3, AOC3, ZBTB18, DHX33, TMEM102, AGBL1, PLEKHB2, SMG6, RPP14, ASB6, KIF22, WDFY1, UBE2O, ABCE1,
PIGC, HNRNPF, GNG11
